Organism: Homo sapiens
Source: Harmonizome dataset NIBR DRUG-seq U2OS MoA Box Gene Expression Profiles
Set type: drug perturbation
Association: gene-drug perturbation associations by differential expression of gene following drug perturbation
Measurement: gene expression by RNA-seq

Decreased expression (1):
NFKBIA

Set: BE-90-YK54_1uM
Dose=1uM, 7-Methoxy-2-oxo-8-propyl-2H-chromene-3-carboxylic acid (4-aminomethyl-phenyl)-amide, Lysophospholipid edg1 (S1P1) Receptor Agonists targeting S1PR1 (Novartis, 16752744)
Link: https://pubchem.ncbi.nlm.nih.gov/compound/16752744
